# PGRMC2

Organism: Homo sapiens
Source: CM4AI KOLF21J CRISPRi Gene Perturbation Atlas, Harmonizome

Up-regulated genes (221):
AAMP ABCA8 ABCA9 ABCC12 ACKR3 ADAMTS18 ADORA3 AHCYL1 ALOXE3 ALPG ANGPTL3 ARAP2 ARPC1B ASB17 ATRIP AXDND1 B4GALNT1 BATF BRDT BSX C11orf91 C1QTNF2 CARD6 CARF CCDC190
CCR4 CD22 CD248 CD48 CD79B CD8B CEACAM6 CEP63 CILK1 CLEC18C COA8 CPNE3 CRYGA CTSS DAND5 DCAF11 DDR2 DDX31 DGAT2L6 DGCR6 DHX8 DNAH2 DSCAML1 DUOX2 EGFL8
EGR2 EHD2 EMP1 ENPP6 ENTPD6 ERICH6B ERMN ERP27 ESPNL ETV1 ETV7 EVI2A FAM209B FAM216B FAM240A FAM25C FAM78A FAM90A26 FIBIN FPR2 FRG2C FRMD7 FRMPD2 GAD1 GARNL3
GDI1 GIMAP4 GJD2 GLIS1 GP1BA GPR108 GPR34 GTF3C1 GUCY2F H2BC14 HLX HNRNPUL2 HPCAL4 HPX HSD3B7 HTR1B IFIT2 IL17C INSM1 ITGB8 KCNA5 KCNF1 KCNJ4 KCNS2 KCTD12
KLF1 KLHL1 KLHL34 KLK4 KRT80 LAMP5 LILRB3 LOC122526780 LONRF1 LRRC75B MAGEB3 MAGI2 MAP4K5 MBOAT4 MMP10 MRC1 MROH2A MS4A13 MSX1 MT3 MYBPC3 MYOT MYOZ2 NAA11 NCAM2
NDRG1 NLRP6 NOS2 NPPC NR1I2 OLIG1 OR2F1 OR2J1 OR52N2 ORM2 OTP OTX1 PARVG PASD1 PAX5 PCDHB1 PCDHGA12 PCDHGB3 PDK3 PDK4 PHF7 PHYHIPL PI15 PIGZ PIN4
PKP1 PLEKHA4 PNMA8A PRICKLE4 PRTN3 PSG3 PSORS1C2 PTGER2 PXT1 RGS4 RHEX RHOXF2 RP9 RRM1 S100A12 S100A5 SCGB1D4 SDR9C7 SEMG1 SH3TC2 SIM2 SLC22A6 SLC24A3 SLC26A3 SLC2A2
SLC38A8 SLC5A7 SLC6A2 SMCO3 SMIM17 SMPD1 SOST SPATA18 SPINK14 SPINK6 SPINT4 SPMIP11 SPMIP4 SPTBN5 STAC SULT2A1 SYT15 TAF1L TAS2R13 TBC1D26 TCEA3 TCL1B TEX101 TMEM221 TMEM244
TMEM42 TMEM67 TMPRSS6 TNFAIP6 TNFRSF19 TNFSF12 TNFSF15 TPBGL TRIM47 TRPV2 UPB1 UTP11 VTI1A XG XPOT ZBTB20 ZEB1 ZNF501 ZNF541 ZNF586 ZNF843
